Organism: Homo sapiens
Source: Enrichr library LINCS L1000 CRISPR KO Consensus Sigs
Set type: genes differentially expressed after knockdown, knockout, mutation or overexpression of the named gene
Resource: https://maayanlab.cloud/sigcom-lincs/#/Download

Up-regulated or higher (241):
ABCB1, ABCC4, ADGRE1, AIM2, AKT3, ANO10, ANXA2, APEX1, ARHGAP15, ARHGAP26, ARMCX1, ATF3, ATP10D, ATP5F1C, BAMBI, BBOX1, BIK, BIRC3, BNC2, C1S, C3, CADM1, CAPG, CAVIN3, CCL5,
CCR7, CD200, CD3D, CD3E, CD48, CD74, CDH1, CDH3, CDH6, CEACAM7, CETN2, CHEK2, CLDN10, COL14A1, COMMD8, CORO1A, COX15, COX7A2L, CRABP1, CRELD2, CRYAB, CSTA, CTSC, CXCL10, CXCL12,
CXCL13, CXCL5, CYP1B1, DDIT4, DEPP1, DEPTOR, DHCR24, DLK1, DNAJB4, DUSP2, DUSP22, DYNLT3, DYRK4, EAF2, EAPP, EEF1D, EGR3, EIF2D, ELF3, ERGIC3, ERLIN2, FEZ1, FGFBP1, FGGY, FLT3,
FUCA1, FZD6, GALNT14, GALNT3, GALNT6, GAPDH, GAS1, GATA6, GCA, GDI2, GMDS, GMPR, GMPR2, GPN1, GPR137B, GYPC, GZMK, HBB, HIKESHI, HOXD1, HSP90AB1, HTRA1, ICAM2, IDI1, IDO1,
IFI27, IFITM1, IFITM2, IFT52, IGFBP4, IKBKE, IL15, IL1A, IL2RG, IL32, IRF4, JPT1, KRCC1, KRT13, KRT15, KRT19, LACTB2, LAPTM4B, LAT2, LBH, LCN2, LGALS3, LGALS3BP, LMCD1, LMO2,
LSP1, LTA4H, LY86, MAL, MATN2, MB, MICU2, MIPEP, MRPL15, MS4A1, MS4A12, MSLN, MSMO1, MSRB2, MUC16, MUC5B, NKG7, NLRP2, NMI, NPY1R, NQO2, OAT, OPTN, PADI2, PARM1,
PCTP, PDGFRL, PDZK1IP1, PEX12, PHB2, PITPNC1, PLAAT4, PLAC8, PLAGL1, PLAT, PLAU, PLCE1, PLGRKT, POLG2, POPDC3, PRKCQ, PSMB3, PSMB9, PSMD10, PSME1, PTGER4, PTHLH, PTK2, PUF60, RAB33A,
RARRES1, RBKS, RBM3, RBP1, RBPMS, RMDN1, RNF125, RNF144A, RPL36, RPP40, RPS17, RPS5, RTP4, RUNX3, SALL2, SAR1B, SCEL, SCNN1A, SELENBP1, SELENOW, SELL, SERPINB1, SERPINB9, SH3GLB1, SIRT5,
SLC15A2, SLC17A3, SLC22A4, SLC26A3, SLC34A2, SLC35A3, SLC4A1, SORL1, SPARC, SPART, SPIB, SPTSSA, ST6GAL1, STAT1, STK17A, STX6, SVIL, TASP1, TCEA1, TFEC, THBS1, THBS2, TMOD1, TNFSF10, TP53I3,
TRIM21, TRIM22, TRMT2B, TSC22D1, TSPAN7, TUBB2A, UCHL1, UGT2A3, VCAM1, VWA5A, WFDC2, WT1, WWOX, XCL1, XPO7, ZBED2

Down-regulated or lower (246):
RHOBTB3, NBPF10, RYBP, STX1A, PAX6, AQP3, NCOR2, CEP350, GLOD4, CPE, WSB1, PLPP3, INSR, FABP4, LAMB1, S100P, SLC38A1, TMEM45A, CCR1, PDGFRA, AKAP17A, ITGBL1, NCOA3, FOXF2, ABHD2,
SLIT2, SPIN1, SLC39A6, GNAS, TPD52, F5, ZEB1, SPINK1, EHBP1L1, SIM2, CUL3, LYPD3, SLC20A1, SEPHS2, PDPK1, TSPAN5, MAP3K5, SMARCC2, EXPH5, TOP2B, ANGPT2, ZNF586, NADK, MAGEA3, CCNL2,
NEFH, CDA, EDNRA, USP47, COLEC12, FERMT2, ZIC1, ALDH3A2, PDXDC1, SEMA6A, BLNK, KIF14, CHPT1, BTBD3, DACH1, MMP3, KMT5B, GRIA2, FGFR3, AHNAK, MTCL1, SRSF10, FOXF1, TGOLN2, DDAH1,
BCAS1, AEBP1, BAZ2A, F13A1, ACSL1, ITGA6, SCD5, RAG1, GPM6A, NAA15, USP7, DUSP1, TCF4, CLEC2B, IRS1, AZGP1, PUM1, CKAP4, WASL, ZBTB38, NPIPA1, TWIST1, SLC26A2, ITGAM, SCUBE2,
ID1, PLA2G2A, PCDH9, CSRP2, CCNL1, CBX6, NELL2, CHI3L1, MAP7, ARHGEF12, CPS1, ZNF331, SNRPF, CTSZ, OPHN1, SLC35D1, LEF1, PCOLCE, G0S2, AGAP1, MGAT4B, BRD2, PHACTR2, ZCCHC2, MDM2,
CFD, REEP1, RBP4, TENT5A, SRRT, NSMF, LUC7L, MGLL, ATP2A3, FASN, FAM120A, PFKL, KRAS, ZKSCAN1, TSC22D2, ANKRD11, CUX1, ASAP2, GOLIM4, EIF5A, SLBP, ACADVL, BASP1, PCM1, TDO2,
DSP, DNMT1, TULP4, PTCH1, FKBP5, PODXL, LRRN3, RGCC, CXADR, EIF3A, SH3GLB2, DDX3X, ECM1, NFATC3, ZDHHC11, CEACAM6, TMSB15A, RDX, KANK1, PSD3, CGA, ZNF91, GRK2, RAB14, TXNIP,
GJA1, IL13RA2, TXLNA, CDC42SE1, MECOM, MSX1, SIDT2, GNA11, CHST2, RC3H2, ABCG1, TBC1D9, CAPN15, AMDHD2, UBE2S, KLF5, RUFY3, DOCK9, GOLGA8A, PRRC2A, MAF, PSCA, LOX, SRRM2, CCND1,
TENT4A, GSE1, COL6A1, HMGCS2, TIMP3, CLC, CDV3, SDC2, SPRY2, SERPINB5, ANXA10, SCGB2A2, FAP, MRTFB, ULK1, ABCC1, MRPS16, ENC1, CLGN, KLF9, TAF15, APOD, SCARB2, PILRB, PRPF8,
ZC3HAV1, CPM, DLC1, ATP1B3, TMEM259, LOXL2, SLCO4A1, PERP, BRD4, S100A8, CALD1, FPR1, EFNB2, COL6A2, DUSP4, PRKCSH, KIF5B, CCL13, EMP2, IRS2, EIF4G1

Gene list: ST8SIA6
